Gene list: AA-92-NW83_0.1uM
Species: Homo sapiens
Database: Harmonizome dataset NIBR DRUG-seq U2OS MoA Box Gene Expression Profiles
Description: Dose=0.1uM, Lfa 878, LFA-1/ICAM-1 Interaction Inhibitors targeting ICAM1 (Novartis, 449170)
Link: https://pubchem.ncbi.nlm.nih.gov/compound/449170
Set type: drug perturbation
Association: gene-drug perturbation associations by differential expression of gene following drug perturbation
Measurement: gene expression by RNA-seq

Increased expression (4):
- BUD31 (BUD31 spliceosome associated protein)
- PPDPF (pancreatic progenitor cell differentiation and proliferation factor)
- RPS5 (ribosomal protein S5)
- TNNT1 (troponin T1, slow skeletal type)
